# Biglen

Organism: Homo sapiens
Source: Enrichr library LINCS L1000 Chem Pert Consensus Sigs
Set type: genes differentially expressed after treatment with a drug or compound
Resource: https://maayanlab.cloud/sigcom-lincs/#/Download

Up-regulated or higher (247):
ACKR3, ADAMTS1, ADD3, ADGRE5, AFP, AGT, AHNAK2, AHSG, AKR1B1, AKR1B10, AKR1C3, ALDH4A1, AP1S1, APOA1, APOA2, APOB, APOC2, APOC3, APOH, ARPC4, ASNS, ASRGL1, ATP1A2, ATP6V1D, AUTS2,
BAD, BCL11A, BPHL, CA12, CAP2, CASP10, CASP2, CASP3, CCDC86, CD200, CDA, CDC42SE1, CDH2, CETN2, CFI, CIAO3, CLDN10, CLTB, CNN1, CNN3, CNOT4, COBL, COCH, COG5, COL1A1,
COL1A2, COL5A1, COL6A1, COL9A3, CP, CRIP1, CRNN, CSRP2, CSTA, CTNNB1, CX3CR1, CYBA, DBN1, DES, DMD, DNAJC7, DNMT3A, ECE1, EIF2S3, EIF5A, ELK3, EMP3, EMX2, ERP29, FGF9,
FGFR3, FKBP5, FOXC1, FXYD5, GAP43, GGPS1, GNAS, GNG7, GPC3, GPI, GPX1, GRAMD1B, GYG1, HACD1, HACD3, HAMP, HDDC2, HEBP2, HILPDA, HMGA2, HNRNPL, HOXA11, HP, HSPB8, IFRD2,
IGFBP5, IL6ST, ISG20, ITIH5, ITM2C, ITPR3, JADE2, KHDRBS3, KIF1A, KRT13, KRT15, KRT16, KRT23, KRT6A, KRT6B, LAMA2, LAPTM5, LCN2, LDLRAD4, LOX, LTBP1, LUM, LXN, LYL1, LYPD1,
LYRM4, MAGEA3, MAP2K5, MAPT, MAX, MFAP5, MGP, MICALL1, MME, MPPED2, MSRB1, MT1X, MYO5C, NCAM1, NDUFV2, NEFM, NME4, NRCAM, NRN1, NRXN3, NTS, OPHN1, ORM1, PCDH9, PDZK1IP1,
PI3, PIPOX, PLAAT4, PLAC8, PLAT, PLBD1, PLLP, PMP2, PNO1, PODXL, POLR2I, POU4F1, PPME1, PSMC3, PTX3, PUF60, PVALB, PXDN, R3HDM4, RAB11FIP2, RBBP4, RBM34, RGS4, RGS5, RHCG,
RIPOR2, RNASET2, RPP40, RPS4Y1, RUBCNL, S100A7, S100A9, S100P, S1PR4, SAA4, SCD5, SCGB2A1, SELENOP, SELENOT, SEMA3B, SERPINA3, SERPINA5, SERPINB3, SERPINB4, SERPINB6, SERPINE1, SFN, SLC4A4, SLC7A1, SLIT2,
SLPI, SMOX, SMYD2, SNRNP25, SORD, SPRR1A, SPRR1B, SPRR2B, SPRR3, SPTBN1, SRPRB, SSBP2, SST, ST6GAL1, STC1, STK24, STMN2, STOM, SULT1A2, SYT17, TBCB, TCFL5, TCL1A, TF, TFPI,
TGFBR2, TMEM126B, TMEM243, TMEM45A, TMOD1, TOMM22, TPPP3, TRAF3IP2, TRAPPC3, TRIM38, TUBB2B, TXNDC9, UCP2, UGCG, UGP2, UGT2B28, VAMP8, WFDC2, ZDHHC14, ZEB1, ZIC1, ZNF91

Down-regulated or lower (248):
ABCA8, ABHD6, ACADVL, ADAM9, ADCY7, ADH1B, ADO, AHR, ALOX5AP, AMMECR1, ANGPTL2, APH1A, APMAP, APOD, APOLD1, AQP9, AREG, ARHGEF40, ARMCX2, ARMCX3, ARMCX6, ARNT2, ATP8A1, AVPI1, BCOR,
BEX3, BHLHE41, BTG1, BTG2, C2CD2, CCL19, CCN3, CCR7, CD1A, CD36, CD40, CDC37L1, CDH11, CHN2, CIT, COMP, COQ8A, CPB1, CSTF2T, CTNND1, CTSC, CXCL10, CXCL13, CXCL2, CXCL3,
CXXC4, CYP1B1, CYP4B1, DAAM1, DAPK1, DDX60, DEGS1, DEPP1, DKK1, DKK2, DNAJC12, DNAJC9, DUSP10, DUSP2, DUSP5, DYNC1LI2, DYRK2, EGR2, EGR3, ENO3, ENPP4, EPB41L4B, EREG, ERMP1, EXPH5,
F2R, FBXO11, FCER1A, FCGR2B, FHOD1, FPR3, FRAT2, FST, GABRP, GALC, GALNT6, GAREM1, GATA6, GEM, GGCT, GLA, GRB7, GSE1, GSPT2, HAUS3, HELLS, HLA-DQA1, HMGCS1, HNMT, HNRNPH2,
HOPX, HOXC6, HS3ST1, HSD11B1, IER5, IFI27, IFI44L, IFIH1, IFT74, IGFBP2, IKZF1, IL1A, IL7R, INHBA, INPP4B, INSM1, ISG15, ITGB1, JADE3, JAG1, JCHAIN, KCNJ2, KCNS3, KHNYN, KIF14,
KIF5B, KLF10, KLF4, KLHL21, KLHL41, KMO, LAMA3, LAMP3, LAP3, LEPR, LGALS1, LMNA, LPCAT1, LSM5, LSP1, LY75, MACF1, MAP7, MCAM, MCOLN1, MEIS2, MICAL2, MMP19, MMP9, MPDZ,
MRPS16, MX1, MYBL1, MYCL, MYCN, MYH2, MYL2, MYO1D, NEUROD1, NFATC3, NMT2, NPR3, NRBF2, NRP1, NTRK2, PALLD, PAPSS2, PBK, PDE4DIP, PER2, PFKL, PGAM1, PHTF2, PI4K2A, PLA2G4A,
PLA2G7, PLAU, PLCXD1, PLEKHM1, PLXNC1, PPARG, PPM1B, PRKACB, PRKCQ, PRR5L, PSTPIP2, PTGER2, PTGER4, PTPN13, RAB40B, RAD21, RAPGEF5, RASA1, RBPMS, RIN2, RNASE1, RPS6KA5, RTN1, RTN4, SASH1,
SCGB1A1, SCGB1D2, SCGB2A2, SFRP4, SFTPB, SH3BGRL, SHTN1, SIGLEC1, SIRPA, SIRT1, SKP2, SLC12A2, SLC12A7, SLC16A6, SLC31A2, SLC39A6, SLC39A8, SPAG1, SPINK1, SPON2, SQLE, SRC, SRD5A1, SSX1, ST3GAL5,
STAB1, TBC1D12, TCEAL9, TESC, TFF3, THBS1, TM7SF2, TM9SF3, TMPRSS3, TOB1, TOX3, TSC22D1, TTC19, TTC3, TVP23B, USP18, VCAM1, VTCN1, VWF, WDR7, YME1L1, ZNF395, ZNF551
